Organism: Homo sapiens
Source: Harmonizome dataset CM4AI KOLF21J CRISPRi Gene Perturbation Atlas
Set type: gene perturbation
Association: gene-gene perturbation associations by differential expression of gene A following perturbation of gene B
Measurement: gene expression by RNA-seq

Increased expression (217):
CD274 SLC35G6 HGD TM4SF1 ZDHHC7 RRAD GSX2 CDKN2B UCP1 NIP7 CRB1 FGL2 CARD18 GPR52 SLC26A4 FBXL8 GNLY OR8A1 CD19 ANKRD22 HCRTR1 LYVE1 SIGLEC7 MUSK CRYAA
TDO2 FAM9B PCDHGA12 CTAG2 ANXA2R CD3G PITX2 OR6B3 HMX1 ACOT12 SLC23A3 STRA8 GUCY2F GNAT3 FSCN2 EDDM3A GLRA3 TMEM121 KRT23 GHRH HLX LOC107986837 PHF24 CES4A HAO2
GBP3 ST6GALNAC1 PNLIPRP2 ELOVL3 FRG2C PKD2L1 GMCL2 TMEM275 C1orf232 PRRT1B C17orf113 H2BC12L SMIM35 LHFPL7 CIBAR2 MPIG6B CFAP157 TMPRSS7 PROC SPATA22 LSP1 SLAMF7 SH3TC2 SIM2 FCER2
FAM43B PTPRC PRB1 NCBP2L SLC12A3 MS4A13 OR51M1 TRPA1 MRPS33 MROH5 CNTN6 DYNAP PDPK1 DDTL UTS2 SIX2 CST7 FOXE1 MUC16 VWA3B KCNN4 P2RX1 C8orf89 KLK6 CHRNA6
ABCB1 CFAP61 APBB1IP TRIM56 UBQLNL DQX1 GRK7 CLRN2 JSRP1 PRM1 UGT2B17 TRADD SLC11A1 APOC4 C7orf33 HTR1B B4GALNT1 EFCAB12 TSPAN19 RIPK3 REG1A KCNA2 FKBP1C SLC18A3 GCNT3
PHACTR3 CFB ORM2 CCNI2 DLX6 NT5C1A ITGA8 SLC6A20 OR5B2 NOBOX AKR7A3 LSM4 RGS8 MOS ART1 SLC34A1 MT1A ZNF676 AGR2 CALD1 CHAT ACKR1 MST1 FUT6 FGF17
APOL6 MMP12 MYOZ2 IFNE CD8B PTPN1 WDFY4 PSMA8 OR2T12 RGS13 ICAM2 DYTN PCDHGB4 NACA2 VPREB3 A3GALT2 PALMD MROH2A GHITM RBCK1 NME3 PRUNE1 PCMTD1 GPR68 SPINT2
FH RPUSD2 CDH15 CYSTM1 BZW2 PIBF1 TJP2 KNDC1 CHPF2 KRT19 SLC25A24 ANKZF1 LRRC43 KRT18 CCND1 TCF24 SHANK1 COPZ1 LAMA2 UQCC3 NKIRAS1 STC2 RPL3 GIPC3 KRAS
GABRA3 KRCC1 PRDM7 TMED10 SPTSSB CNOT10 DEPTOR CCDC148 BMP7 ZNF486 AUTS2 DGKZ SPINDOC GOLGA4 MARS1 PSME3IP1 NR3C1

Decreased expression (99):
GDNF, IL17B, C17orf78, VCX3A, COX8C, DLG4, DLK2, ROM1, ABCA13, AK8, CAMK1G, C20orf204, NHLRC1, HORMAD2, PDILT, ACTL8, PTGFR, CLIP4, ZSCAN21, ZNF324B, YY1, TRPC5OS, AZIN2, HSPB2, CAGE1,
GDAP2, DND1, MYOCOS, SERPINA5, ACSL5, MGAT4C, ASH2L, CA5A, HCRT, EBF2, MANSC1, PCED1B, CHST5, CCDC78, PMM1, CST1, MAST2, PLEKHB2, PES1, PRKCQ, MFSD2A, SLC23A1, PDZD4, ZNF628, SNRK,
GPC3, PKN1, PCDHA13, MISO1, RBM4B, ABCG2, HBEGF, SCAF4, RETSAT, ANO8, GFPT2, SLC49A3, CMKLR2, GABRA2, DNAJB7, MAPDA, C20orf203, BEAN1, CHGB, PIP4P1, SLC23A2, HSBP1, TSSK3, CFAP210, SYPL2,
CD48, POMGNT1, SKIL, SENP5, MMP17, DDX27, CCDC181, NOS3, ANKRD27, CD70, ARHGEF38, OXCT2, SNTB1, PTPRN2, KCNG3, FKBP7, COA1, GGH, MSRA, ATP4A, TRIB3, PDCD4, RPS10, PRDM15

Gene set: GPC4
glypican 4. Cell surface heparan sulfate proteoglycans are composed of a membrane-associated protein core substituted with a variable number of heparan sulfate chains. Members of the glypican-related integral membrane proteoglycan family (GRIPS) contain a core protein anchored to the cytoplasmic membrane via a glycosyl phosphatidylinositol linkage. These proteins may play a role in the control of cell division and growth regulation. The GPC4 gene is adjacent to the 3' end of GPC3 and may also play a role in Simpson-Golabi-Behmel syndrome. [provided by RefSeq, Jul 2008] (NCBI Entrez Gene Database, 2239)
